Organism: Homo sapiens
Source: Harmonizome dataset Tahoe Therapeutics Tahoe 100M Perturbation Atlas
Set type: drug perturbation
Association: gene-drug perturbation associations by differential expression of gene following drug perturbation
Measurement: gene expression by RNA-seq

Increased expression (100):
VGF TOP2A HSP90AB1 CENPF XPO1 ZNF292 RPS2 PNN PTMA USP3 PCCA TNKS PRRC2C HMGN2 SINHCAF NAP1L1 PPME1 RBM25 HMGB2 PRKD1 TXNIP MTMR7 SSBP2 RPL4 NAMPT
RPS12 RNF145 SET BHLHE40 MKI67 TPM3 SREK1 NUCKS1 PBK TRA2A SPIDR TENT5A RPRD2 TFDP2 NT5C3A PNISR NFIA TUBA1B JAM3 MLLT10 SMAD9 NCOR1 CAMTA1 CALM2 RSRC2
ANP32B FCHSD2 REV3L HNRNPR NIPSNAP2 H1-0 MATR3 PCLO HIBADH PCBP2 MIS18BP1 LCORL ELL2 LIFR ARL6IP1 PABPN1 ZDHHC20 PABPC1 ROCK1 CHD1 DYRK1A CENPC PGAM4 AZIN1 DCUN1D4
FNBP1L SPECC1 PTBP2 NCKAP1 ENY2 PTBP3 ANLN SNAPC3 SFMBT2 HELLS MIPOL1 ANKRD28 RDX TNRC6B AUH SASH1 USP24 MEMO1 PRRC2A HACD3 PDK3 PER1 RLF RTN4 KMT2E

Decreased expression (100):
- GPC6 (glypican 6)
- NRG1 (neuregulin 1)
- MCL1 (MCL1 apoptosis regulator, BCL2 family member)
- HSP90B1 (heat shock protein 90 beta family member 1)
- ACTG1 (actin gamma 1)
- NDRG1 (N-myc downstream regulated 1)
- GBE1 (1,4-alpha-glucan branching enzyme 1)
- ENO1 (enolase 1)
- IGFBP5 (insulin like growth factor binding protein 5)
- RIMS2 (regulating synaptic membrane exocytosis 2)
- NALF1 (NALCN channel auxiliary factor 1)
- NCKAP5 (NCK associated protein 5)
- RORA (RAR related orphan receptor A)
- MYCBP2 (MYC binding protein 2)
- STC1 (stanniocalcin 1)
- KIF26B (kinesin family member 26B)
- SGIP1 (SH3GL interacting endocytic adaptor 1)
- ADARB2 (adenosine deaminase RNA specific B2 (inactive))
- CNKSR3 (CNKSR family member 3)
- SNTG1 (syntrophin gamma 1)
- DOCK5 (dedicator of cytokinesis 5)
- CPE (carboxypeptidase E)
- GRIK1 (glutamate ionotropic receptor kainate type subunit 1)
- KCNB2 (potassium voltage-gated channel subfamily B member 2)
- NKAIN2 (sodium/potassium transporting ATPase interacting 2)
- SCG2 (secretogranin II)
- CALCA (calcitonin related polypeptide alpha)
- ZBTB20 (zinc finger and BTB domain containing 20)
- CACNA1A (calcium voltage-gated channel subunit alpha1 A)
- ESRRG (estrogen related receptor gamma)
- MCTP1 (multiple C2 and transmembrane domain containing 1)
- TSHZ2 (teashirt zinc finger homeobox 2)
- IGFBP2 (insulin like growth factor binding protein 2)
- ZSWIM6 (zinc finger SWIM-type containing 6)
- PELI2 (pellino E3 ubiquitin protein ligase family member 2)
- PITPNC1 (phosphatidylinositol transfer protein cytoplasmic 1)
- PTCHD4 (patched domain containing 4)
- P4HB (prolyl 4-hydroxylase subunit beta)
- SMYD3 (SET and MYND domain containing 3)
- CAMK1D (calcium/calmodulin dependent protein kinase ID)
- STXBP5 (syntaxin binding protein 5)
- CHGA (chromogranin A)
- GPC5 (glypican 5)
- MAP1B (microtubule associated protein 1B)
- EGR1 (early growth response 1)
- NAV2 (neuron navigator 2)
- LSAMP (limbic system associated membrane protein)
- FHIT (fragile histidine triad diadenosine triphosphatase)
- GMDS (GDP-mannose 4,6-dehydratase)
- TPT1 (tumor protein, translationally-controlled 1)
- BACE2 (beta-secretase 2)
- NBEA (neurobeachin)
- NR3C1 (nuclear receptor subfamily 3 group C member 1)
- ADGRL2 (adhesion G protein-coupled receptor L2)
- CACNA2D1 (calcium voltage-gated channel auxiliary subunit alpha2delta 1)
- ERRFI1 (ERBB receptor feedback inhibitor 1)
- COL22A1 (collagen type XXII alpha 1 chain)
- SETX (senataxin)
- ASH1L (ASH1 like histone lysine methyltransferase)
- ASIC2 (acid sensing ion channel subunit 2)
- PDIA3 (protein disulfide isomerase family A member 3)
- FGF14 (fibroblast growth factor 14)
- RPL31 (ribosomal protein L31)
- ST18 (ST18 C2H2C-type zinc finger transcription factor)
- HSPA5 (heat shock protein family A (Hsp70) member 5)
- CHGB (chromogranin B)
- EFNA5 (ephrin A5)
- SVIL (supervillin)
- HOMER1 (homer scaffold protein 1)
- IGF2 (insulin like growth factor 2)
- CACNA1D (calcium voltage-gated channel subunit alpha1 D)
- NF1 (neurofibromin 1)
- NAV1 (neuron navigator 1)
- PGK1 (phosphoglycerate kinase 1)
- TANC2 (tetratricopeptide repeat, ankyrin repeat and coiled-coil containing 2)
- PITPNM2 (phosphatidylinositol transfer protein membrane associated 2)
- GNG4 (G protein subunit gamma 4)
- ISG15 (ISG15 ubiquitin like modifier)
- SSR2 (signal sequence receptor subunit 2)
- PSD3 (pleckstrin and Sec7 domain containing 3)
- KCNJ6 (potassium inwardly rectifying channel subfamily J member 6)
- SLC38A2 (solute carrier family 38 member 2)
- ARIH1 (ariadne RBR E3 ubiquitin protein ligase 1)
- KCNMB3 (potassium calcium-activated channel subfamily M regulatory beta subunit 3)
- HM13 (histocompatibility minor 13)
- ARFGEF3 (ARFGEF family member 3)
- MYT1L (myelin transcription factor 1 like)
- HIVEP2 (HIVEP zinc finger 2)
- POTEF (POTE ankyrin domain family member F)
- NELL1 (neural EGFL like 1)
- TOP1 (DNA topoisomerase I)
- RAB1A (RAB1A, member RAS oncogene family)
- RPL23 (ribosomal protein L23)
- SCFD1 (sec1 family domain containing 1)
- RNF213 (ring finger protein 213)
- CANX (calnexin)
- KLHL29 (kelch like family member 29)
- ARB2A (ARB2 cotranscriptional regulator A)
- RPL38 (ribosomal protein L38)
- RPS25 (ribosomal protein S25)

Gene set: Epirubicin (hydrochloride)_SHP-77
Epirubicin (hydrochloride) perturbation in SHP-77 cell line (Tahoe Therapeutics)
